Folic acid_CFPAC-1
Homo sapiens, Harmonizome dataset Tahoe Therapeutics Tahoe 100M Perturbation Atlas

Folic acid perturbation in CFPAC-1 cell line (Tahoe Therapeutics)

Set type: drug perturbation
Association: gene-drug perturbation associations by differential expression of gene following drug perturbation
Measurement: gene expression by RNA-seq

Increased expression (100):
- FNDC3B (fibronectin type III domain containing 3B)
- EFNA5 (ephrin A5)
- DCBLD2 (discoidin, CUB and LCCL domain containing 2)
- IGFBP3 (insulin like growth factor binding protein 3)
- NRG3 (neuregulin 3)
- DST (dystonin)
- NHS (NHS actin remodeling regulator)
- MAML2 (mastermind like transcriptional coactivator 2)
- SMAD3 (SMAD family member 3)
- RAD51B (RAD51 paralog B)
- TANC2 (tetratricopeptide repeat, ankyrin repeat and coiled-coil containing 2)
- SPTBN1 (spectrin beta, non-erythrocytic 1)
- NAMPT (nicotinamide phosphoribosyltransferase)
- BICC1 (BicC family RNA binding protein 1)
- PTPN14 (protein tyrosine phosphatase non-receptor type 14)
- HIF1A (hypoxia inducible factor 1 subunit alpha)
- EXT1 (exostosin glycosyltransferase 1)
- RUNX1 (RUNX family transcription factor 1)
- PARD3 (par-3 family cell polarity regulator)
- SMYD3 (SET and MYND domain containing 3)
- PCDH7 (protocadherin 7)
- CD55 (CD55 molecule (Cromer blood group))
- ELL2 (elongation factor for RNA polymerase II 2)
- AGAP1 (ArfGAP with GTPase domain, ankyrin repeat and PH domain 1)
- LRBA (LPS responsive beige-like anchor protein)
- NDRG1 (N-myc downstream regulated 1)
- PDZD8 (PDZ domain containing 8)
- YWHAZ (tyrosine 3-monooxygenase/tryptophan 5-monooxygenase activation protein zeta)
- TRIO (trio Rho guanine nucleotide exchange factor)
- OSMR (oncostatin M receptor)
- SEMA3C (semaphorin 3C)
- IMMP2L (inner mitochondrial membrane peptidase subunit 2)
- ARHGAP26 (Rho GTPase activating protein 26)
- HMGA2 (high mobility group AT-hook 2)
- TGM2 (transglutaminase 2)
- NRP1 (neuropilin 1)
- MAP4K4 (mitogen-activated protein kinase kinase kinase kinase 4)
- PICALM (phosphatidylinositol binding clathrin assembly protein)
- FAM13A (family with sequence similarity 13 member A)
- TSC22D2 (TSC22 domain family member 2)
- LAMC2 (laminin subunit gamma 2)
- KIAA1217 (KIAA1217)
- NALF1 (NALCN channel auxiliary factor 1)
- ERRFI1 (ERBB receptor feedback inhibitor 1)
- LPP (LIM domain containing preferred translocation partner in lipoma)
- GPCPD1 (glycerophosphocholine phosphodiesterase 1)
- ITGA1 (integrin subunit alpha 1)
- GLIS3 (GLIS family zinc finger 3)
- ATXN1 (ataxin 1)
- NFAT5 (nuclear factor of activated T cells 5)
- KMT2E (lysine methyltransferase 2E (inactive))
- HIVEP3 (HIVEP zinc finger 3)
- ESYT2 (extended synaptotagmin 2)
- PDGFC (platelet derived growth factor C)
- CAMK1D (calcium/calmodulin dependent protein kinase ID)
- LMO7 (LIM domain 7)
- HPCAL1 (hippocalcin like 1)
- DNAH11 (dynein axonemal heavy chain 11)
- KANSL1 (KAT8 regulatory NSL complex subunit 1)
- KYNU (kynureninase)
- MAP4K3 (mitogen-activated protein kinase kinase kinase kinase 3)
- GRB10 (growth factor receptor bound protein 10)
- MACF1 (microtubule actin crosslinking factor 1)
- MYO1B (myosin IB)
- INPP4B (inositol polyphosphate-4-phosphatase type II B)
- JAG1 (jagged canonical Notch ligand 1)
- IRAK3 (interleukin 1 receptor associated kinase 3)
- PRELID2 (PRELI domain containing 2)
- SLC4A4 (solute carrier family 4 member 4)
- PITPNC1 (phosphatidylinositol transfer protein cytoplasmic 1)
- CLMN (calmin)
- TGFB2 (transforming growth factor beta 2)
- TBL1XR1 (TBL1X/Y related 1)
- PLOD2 (procollagen-lysine,2-oxoglutarate 5-dioxygenase 2)
- SEMA3A (semaphorin 3A)
- AHR (aryl hydrocarbon receptor)
- ZFAND3 (zinc finger AN1-type containing 3)
- ADAM28 (ADAM metallopeptidase domain 28)
- ZBTB20 (zinc finger and BTB domain containing 20)
- NAALADL2 (N-acetylated alpha-linked acidic dipeptidase like 2)
- BRIP1 (BRCA1 interacting DNA helicase 1)
- MEF2A (myocyte enhancer factor 2A)
- DDX60L (DExD/H-box 60 like)
- ARHGAP32 (Rho GTPase activating protein 32)
- RIN2 (Ras and Rab interactor 2)
- TBC1D22A (TBC1 domain family member 22A)
- RTN4 (reticulon 4)
- NCKAP5 (NCK associated protein 5)
- BCAR3 (BCAR3 adaptor protein, NSP family member)
- FAT1 (FAT atypical cadherin 1)
- WWC1 (WW and C2 domain containing 1)
- NUMB (NUMB endocytic adaptor protein)
- SLTM (SAFB like transcription modulator)
- FUT8 (fucosyltransferase 8)
- LARP4B (La ribonucleoprotein 4B)
- SERPINA1 (serpin family A member 1)
- HELZ (helicase with zinc finger)
- ALCAM (activated leukocyte cell adhesion molecule)
- HERC3 (HECT and RLD domain containing E3 ubiquitin protein ligase 3)
- SLC35F5 (solute carrier family 35 member F5)

Decreased expression (100):
MT2A, UBC, TMSB10, PTMA, B2M, GAPDH, HSP90B1, MT1X, HSP90AB1, EIF1, RPL23, VIM, APLP2, ENO1, TMSB4X, HLA-B, ATP1B1, RPS27A, HSPA5, TPT1, KRT19, ERO1A, RPS8, COXFA4L3, RPS3,
S100A6, ARL6IP1, HLA-E, NPM1, PABPC1, RPL19, AKAP12, HSP90AA1, ACTG1, ISG15, MT1E, FTL, LAMB3, PCBP2, LOC112694756, IFI27, HMGA1, RPL34, CALM2, NUCKS1, KTN1, APOL1, RPL9, CALR, JUN,
EIF4A1, CALM1, RACK1, PDIA3, RPS12, EPCAM, P4HA1, TXNIP, IFITM1, TM4SF1, CSTB, GPRC5A, S100A10, AREG, IFIT3, RPL12, LDHA, ANXA2, RPL37A, RPLP0, PDIA4, IFI6, GCC2, RPLP1, MKNK2,
DNAJC5, DSG2, PDIA6, EIF2AK2, PPP1R15A, HLA-A, RPL5, RPS6, LASP1, SLC38A1, MYL6, CANX, PLAU, AKAP9, IFITM3, RPS19, GNAS, EEF2, SP100, PRRC2C, RPS24, CCNI, IFI16, NAP1L1, SDC4
